SBI-0640756_NCI-H661
Homo sapiens, Harmonizome dataset Tahoe Therapeutics Tahoe 100M Perturbation Atlas

SBI-0640756 perturbation in NCI-H661 cell line (Tahoe Therapeutics)

Set type: drug perturbation
Association: gene-drug perturbation associations by differential expression of gene following drug perturbation
Measurement: gene expression by RNA-seq

Increased expression (100):
DST, STC1, CCDC88A, LRRFIP1, SPTBN1, PRRC2C, MMAB, ANKRD11, PDE4D, AKAP9, RPS12, EGFR, HIVEP2, SREBF2, ANKRD12, SMG1, EZR, PSD3, MYO10, HDAC9, GBE1, OSBPL8, NR3C1, NALF1, BAZ1B,
ATXN1, RSF1, PSME4, SMYD3, HLA-A, MYH9, RNF24, NCOR2, ZNF292, ITGA2, BRD2, KMT2C, PDE8A, GOLGB1, ZNF638, MBOAT2, JARID2, SLC16A3, PCMTD1, GIGYF2, MYO6, KYNU, PCM1, KDM7A, AKAP12,
RALA, DOCK9, ENO1, DGKD, CXCL8, PRRC2A, KIF1B, SMAP1, RPL26, BNIP3, AKAP13, BCCIP, PLCB4, RSRC2, JMJD1C, AARS1, ATAD2B, DSPP, ATF6, QSOX1, DENND5A, ARHGAP5, SH3KBP1, DIXDC1, DYNC1LI2,
GPBP1, FOXN3, CTNNA1, PLEKHM3, SYNE2, CDK6, CHMP2B, NUP107, HLA-B, SBF2, BACE2, SMAD3, NAV1, ANKFY1, MAGI3, SULF2, ABTB2, UBN1, ATF3, PDE7A, IQSEC1, AFF1, KLF10, CRTC3, RABGEF1

Decreased expression (100):
COL11A1, IMMP2L, VIM, RPS16, CADM2, PTMA, CDH6, COL3A1, TMSB10, ADGRL2, ERBB4, HSPD1, COL5A2, HNRNPU, COL1A2, PCDH9, ZFAND3, GPC3, PEG10, CDH10, THBS1, HSP90AA1, RBMS3, TMSB4X, POTEF,
ACTG1, NUCKS1, MYL12B, GNAS, RPL11, MDK, SLC5A3, MKI67, CALR, MEIS2, ITGAV, GALNTL6, HSPA5, PDIA3, YWHAZ, CENPF, PABPC1, HCN1, TOP2A, RAPGEF2, ISG15, PBX3, HNRNPA2B1, ZC3HAV1, RPLP1,
STRN3, GAPDH, SEMA3D, CDH19, TSC22D2, TENM3, RFPL4B, RSL1D1, TPT1, MRPS30, GULP1, SRPK2, TRPS1, RAI1, MAP1LC3B, RPS21, PUM1, IGF1R, SFRP4, RPS8, CTNNA2, MED12L, STAG2, RPL37, RPS27A,
FOXP2, PARD3B, HACD3, PSMA7, METAP2, HNRNPR, FBL, RPL23, ADAM9, RPL35A, DEK, ENAH, CNRIP1, MPG, HDAC2, RPL12, FAM171B, EMP1, PTGES3, NEBL, HSP90AB1, CTNNA3, ANK2, ATP5F1B, CCT8
